GRK5 knockdown 96h HEPG2
Homo sapiens, Enrichr library L1000 Kinase and GPCR Perturbations

Set type: genes differentially expressed after knockdown, knockout, mutation or overexpression of the named gene
Resource: https://clue.io/

Up-regulated or higher (300):
AAK1, ABCC2, ABHD18, ACAA1, ACOX1, ACTA1, ADAM20, ADAMTS5, ADO, AIP, AJAP1, ALMS1, ALOX15B, AMBRA1, AMELY, ANG, ANKS1B, AOAH, AQP8, ARHGEF12, ART4, ASIC3, ASMT, ATP1A3, ATP5F1A,
ATP6V0E1, ATP6V1G2, BAZ1B, BFSP1, BLZF1, BMP6, BMP8A, BMPR1A, BUD31, C4BPB, CACNA1B, CASKIN2, CASP8, CC2D2B, CCDC134, CCDC85B, CCL17, CD101, CD1B, CD44, CDH8, CDK5R2, CDKL1, CDKL2, CFAP70,
CHD7, CHRNB2, CLEC3B, CNNM2, COQ6, CORT, COX7A2, CPEB3, CPN1, CPNE6, CPPED1, CR1, CTDSP1, CTIF, CXCL2, CYLC1, CYP20A1, CYP27A1, CYP2A7P1, CYP4F2, DBP, DCAF13, DCLRE1A, DCTN3, DDO,
DDT, DELEC1, DENND5B, DGKZ, DNM2, DNPEP, DOC2A, DOCK3, DTNB, EEF1A1, EEF1G, EIF1B, EMC9, EOLA2, FAABTP, FAM120C, FAM131A, FAM184A, FASTK, FASTKD4, FBL, FBXW4P1, FDXR, FER, FGF17,
FJX1, FNDC8, FOXB1, FOXD2, FOXL1, FOXRED2, FRK, FUT3, FXYD7, GADD45GIP1, GCN1, GDPD5, GEMIN7, GHR, GMPPA, GNPAT, GOLGA4, GPR4, GRAMD1B, GRIA3, GSTK1, H1-4, H2BC14, H2BC15, H2BC3,
H3-4, HCN2, HNF4A, HNF4G, HOMER1, HRC, HS3ST3B1, HTR5A, HYAL3, IDE, IFNA6, IL3, IL4, ITPKA, KBTBD2, KBTBD4, KCNAB2, KCNJ12, KCNK12, KCNQ4, KRT8, LBX1, LIME1, LOC100129648, LOC100134713,
LRRC19, LRRC37BP1, LUZP2, MAFK, MAG, MAMLD1, MBL1P, MCF2, MCOLN1, ME2, MGAT5, MIEF1, MIPEP, MRPS11, MTRF1L, MUC3B, MYBPC3, MYH8, NAALADL1, NABP1, NAGPA, NAV3, NDUFB6, NDUFB7, NENF,
NEU2, NEURL1, NME3, NPY2R, NRG2, NTAN1, NUP155, NUP160, NXF2, OAZ1, P2RX3, P2RX4, P2RX5, PADI4, PCNX2, PDZD7, PHAF1, PIGO, PIN1P1, PIPOX, PLCD1, PLCE1, PLCH1, PLPP1, PLXND1,
PMS2P2, POLR3B, POLRMT, POM121, PPM1A, PPP2R2B, PPP4R4, PRKCG, PRMT8, PURA, RALGPS1, RBFA, RBM26, RBM4B, REV3L, RHBDL1, RNASEH1, RNF126P1, RORB, ROS1, RPL23A, RPL24, RPL27, RPL30, RPL35A,
RPL37A, RPL41, RPL7A, RPL9, RPLP1, RPS10, RPS12, RPS23, RPS29, RPS4X, RPS6KB2, S1PR1, SACK1E, SCARB1, SCIN, SCN5A, SCTR, SDHD, SELPLG, SFI1, SHISAL1, SIRPG, SLC12A4, SLC12A6, SLC13A2,
SLC18A2, SLC22A3, SLC35F6, SLC49A3, SLC61A1, SLC68A1, SMAD2, SMAD6, SMIM14, SNAP91, SNORA21, SPI1, SULT1B1, TAF7, TBX6, TDRD7, TEP1, TEX28, TFCP2, THUMPD1, TIMM23, TNP1, TPT1, TRAF3IP3, TRAPPC8,
TRIM31, TSR1, TTLL5, UGGT1, UNC5C, UNC93A, UQCR11, VIL1, VWA7, WAPL, WDR25, WDR74, WIZ, XYLB, ZBTB7A, ZC2HC1C, ZFAND5, ZIC4, ZNF324B, ZNF35, ZNF384, ZNF408, ZNF7, ZSCAN12, ZSCAN5A

Down-regulated or lower (300):
ABCB8, ABHD3, ADAT1, ADD2, AKR1C4, ALS2CL, ANKLE2, AP2A2, ART3, ASB1, ATP2B4, BACE1, BACH2, BAIAP2L2, BAZ2B, BBOF1, BBS7, BCL2L13, BICD1, BIN3-IT1, BSN, CACTIN, CADPS2, CAST, CBX1,
CBX5, CCDC30, CCL5, CD40LG, CDADC1, CDKL3, CDYL, CEACAM3, CELA2A, CENPB, CHCHD3, CHRNA6, CIDEC, CIRSR, CLDN16, CLEC4E, CLTB, CNGA3, CPA4, CRLF2, CRY2, CTSK, CUL7, CYB5R1, CYB5R3,
CYP7B1, DAPP1, DCLRE1B, DCP2, DDHD2, DDX19A, DENND4C, DENND5A, DGCR11, DIS3, DKK2, DNAJC6, DNMT3L, DOCK2, DPY19L4, DUS4L, DZANK1, DZIP3, EDDM3B, EFCAB14, ELL2, EPYC, ERAP1, ERMAP, EXPH5,
F13B, FAF2, FANCI, FAS, FAT2, FECH, FILIP1L, FIP1L1, FLJ20712, FLT3, FN1, FNBP4, FURIN, GAB1, GABARAPL2, GAL3ST4, GALR1, GDF15, GFOD1, GJA8, GLO1, GLYAT, GMEB2, GML, GOLPH3,
GOLPH3L, GREB1L, GSTA4, GSTCD, GSTP1, GTF3C2, GTPBP2, GYS2, HAO1, HERC3, HIRIP3, HIVEP3, HLA-DRB6, HSD17B3, HSPA12A, HUS1, IDS, IKZF2, IL22, IP6K1, IQSEC3, ITGA1, ITGA9, ITGB4, ITSN1,
JUP, KAT5, KCNMB3, KIAA0894, KLHL4, KLK11, KRCC1, KRT5, LDAH, LINC00652, LINC01963, LOC100506469, LOC100507284, LOC100507619, LOC100508797, LPAR3, LRRK1, MADD, MBNL2, MBOAT2, MBOAT7, MCPH1, MEOX2, MGAT4C, MICOS10P1,
MINDY2, MITF, MLXIP, MMP13, MMP19, MOGAT2, MPL, MRPL48, MYO1D, MYO9A, N4BP3, NAA11, NAA16, NACA2, NCKIPSD, NFS1, NHLH1, NMT1, NOL9, NTRK3, NUDT6, OLA1, OPN3, OR1A1, OR1G1,
ORC5, OTUD4, OXR1, PAPOLG, PARVA, PAX9, PCDHA9, PCDHGB5, PCMTD2, PDE2A, PF4V1, PFDN2, PHLDA1, PI4KB, PIAS1, PIM1, PKDREJ, PLIN2, PLK4, PNOC, PPBPP2, PPM1G, PPP1R12B, PRAMEF11, PRB3,
PSG11, PSMB2, PSMD2, PTCD1, PTPN11, PUM3, PXDN, PXN, PYGL, RAB27B, RAB3GAP1, RAB3GAP2, RABL3, RAD54B, RAD54L2, RAN, RASA1, RASSF8, RENBP, RFPL2, RFPL3, RNF115, RNF122, RPE, RPLP0,
SCARB2, SCMH1, SERPINB5, SERPINF1, SH3PXD2A, SHCBP1L, SIRT3, SLC18A1, SLC1A5, SLC39A9, SLC6A5, SLC7A8, SMAD9, SMC5, SMG8, SMIM2, SNAP23, SNHG20, SNUPN, SP4, SRCAP, SRM, SRPX2, SSH1, ST8SIA3,
STAU2, STXBP3, TAF6, TAGLN, TAPBP, TAS2R1, TCF12, TDRD1, TFDP2, TGFBRAP1, THUMPD2, TMEM214, TMEM222, TMEM40, TMOD1, TMPRSS5, TNFRSF21, TRIM10, TRIM23, TSPAN15, TSPO2, TTC23, TTC3, TTI2, TUBA1A,
TUBB3, UBOX5, UBR2, UBR5, UBXN4, URB1, URGCP, USP21, USP32, USP34, VPS13D, VPS52, VRK2, WARS2, WDR5B, XCL1, XRCC4, YY2, ZBTB5, ZC3H11A, ZKSCAN3, ZMYM6, ZNF133, ZNF223, ZNF286A
